# Pyridoxine (hydrochloride)_HT-29

Organism: Homo sapiens
Source: Harmonizome dataset Tahoe Therapeutics Tahoe 100M Perturbation Atlas
Set type: drug perturbation
Association: gene-drug perturbation associations by differential expression of gene following drug perturbation
Measurement: gene expression by RNA-seq

Pyridoxine (hydrochloride) perturbation in HT-29 cell line (Tahoe Therapeutics)

Increased expression (100):
LMO7, TNFRSF21, SLC12A2, PLK2, EZR, FAT1, PDZD8, BCL2L1, STK24, CYP3A5, MYH9, ROCK2, ST3GAL1, ARHGAP23, HSD17B2, LOC102724023, NTN4, GAPDH, FOSB, SPTBN1, MYO1E, WWC1, AREG, SLC2A1, EMP1,
DPP4, SGMS2, DSPP, SMAD3, SERPINA1, UBC, EEF2, KRT18, HIVEP2, PITPNC1, PELI1, FLNB, RHPN2, CCNYL1, SEPTIN9, ITPRID2, SRRM2, FLNA, CTBP2, ARHGAP42, ANXA11, MYOF, TOP2A, UTRN, NCEH1,
KIAA0232, CD44, TJP2, ITGB1, CTTN, SPRED2, PPL, CLDN4, GSE1, CALM2, OSBPL10, LIMA1, PPARG, PLEC, ITGA2, SPATS2L, CLIC5, SET, TBC1D8, PDE10A, AXIN2, RPL21, MYEOV, ZFP36, KLF3,
PPFIBP1, LATS2, CFTR, LRCH1, SORL1, ENC1, B4GALNT3, HUWE1, MKI67, ATP10B, RPL3, EREG, HIVEP3, IGF2BP2, ARHGAP32, KLF12, MSN, TIPARP, FHL2, AKAP12, NAB1, PPP1R15A, CRYBG1, PLA2R1, TGFA

Decreased expression (100):
- HSP90B1 (heat shock protein 90 beta family member 1)
- NDRG1 (N-myc downstream regulated 1)
- HSPA5 (heat shock protein family A (Hsp70) member 5)
- FNDC3B (fibronectin type III domain containing 3B)
- FRY (FRY microtubule binding protein)
- AGAP1 (ArfGAP with GTPase domain, ankyrin repeat and PH domain 1)
- GMDS (GDP-mannose 4,6-dehydratase)
- GFPT1 (glutamine--fructose-6-phosphate transaminase 1)
- EXT1 (exostosin glycosyltransferase 1)
- DNAJC3 (DnaJ heat shock protein family (Hsp40) member C3)
- PDIA3 (protein disulfide isomerase family A member 3)
- TPT1 (tumor protein, translationally-controlled 1)
- LDHA (lactate dehydrogenase A)
- AGR2 (anterior gradient 2, protein disulphide isomerase family member)
- RTN3 (reticulon 3)
- HM13 (histocompatibility minor 13)
- SAMD12 (sterile alpha motif domain containing 12)
- IARS1 (isoleucyl-tRNA synthetase 1)
- FTH1 (ferritin heavy chain 1)
- MYH14 (myosin heavy chain 14)
- SCD (stearoyl-CoA desaturase)
- CCSER1 (coiled-coil serine rich protein 1)
- RAD21 (RAD21 cohesin complex component)
- GARS1 (glycyl-tRNA synthetase 1)
- ANXA2 (annexin A2)
- INTS6 (integrator complex subunit 6)
- P4HB (prolyl 4-hydroxylase subunit beta)
- SQSTM1 (sequestosome 1)
- ZBTB20 (zinc finger and BTB domain containing 20)
- SNTB1 (syntrophin beta 1)
- ATXN1 (ataxin 1)
- CANX (calnexin)
- SEC31A (SEC31 homolog A, COPII component)
- N4BP2L2 (NEDD4 binding protein 2 like 2)
- ANKHD1 (ankyrin repeat and KH domain containing 1)
- ZSWIM6 (zinc finger SWIM-type containing 6)
- MORF4L2 (mortality factor 4 like 2)
- ERO1A (endoplasmic reticulum oxidoreductase 1 alpha)
- PDIA4 (protein disulfide isomerase family A member 4)
- GOLGA4 (golgin A4)
- MBNL2 (muscleblind like splicing regulator 2)
- PRELID2 (PRELI domain containing 2)
- TMTC2 (transmembrane O-mannosyltransferase targeting cadherins 2)
- PTK2 (protein tyrosine kinase 2)
- HDLBP (high density lipoprotein binding protein)
- RPLP1 (ribosomal protein lateral stalk subunit P1)
- LARP1B (La ribonucleoprotein 1B)
- TRPS1 (transcriptional repressor GATA binding 1)
- ASNS (asparagine synthetase (glutamine-hydrolyzing))
- NUFIP2 (nuclear FMR1 interacting protein 2)
- BBX (BBX high mobility group box domain containing)
- EIF3H (eukaryotic translation initiation factor 3 subunit H)
- RPS24 (ribosomal protein S24)
- BTBD9 (BTB domain containing 9)
- ZFAND3 (zinc finger AN1-type containing 3)
- RAB1A (RAB1A, member RAS oncogene family)
- FNIP1 (folliculin interacting protein 1)
- ACACA (acetyl-CoA carboxylase alpha)
- ACTN4 (actinin alpha 4)
- FOXO3 (forkhead box O3)
- BIRC6 (baculoviral IAP repeat containing 6)
- NF1 (neurofibromin 1)
- ZMYM2 (zinc finger MYM-type containing 2)
- DIAPH2 (diaphanous related formin 2)
- RBM39 (RNA binding motif protein 39)
- SND1 (staphylococcal nuclease and tudor domain containing 1)
- PTMA (prothymosin alpha)
- KMT2C (lysine methyltransferase 2C)
- CD55 (CD55 molecule (Cromer blood group))
- SLC7A11 (solute carrier family 7 member 11)
- GNAS (GNAS complex locus)
- SEC24D (SEC24 homolog D, COPII component)
- RPL35A (ribosomal protein L35a)
- GCLC (glutamate-cysteine ligase catalytic subunit)
- KDM3A (lysine demethylase 3A)
- COG5 (component of oligomeric golgi complex 5)
- PIK3C2A (phosphatidylinositol-4-phosphate 3-kinase catalytic subunit type 2 alpha)
- PATJ (PATJ crumbs cell polarity complex component)
- PARP4 (poly(ADP-ribose) polymerase family member 4)
- ZNF292 (zinc finger protein 292)
- ERN1 (endoplasmic reticulum to nucleus signaling 1)
- COPB1 (coat protein complex I subunit beta 1)
- DGKH (diacylglycerol kinase eta)
- CDK13 (cyclin dependent kinase 13)
- LNX2 (ligand of numb-protein X 2)
- ADARB1 (adenosine deaminase RNA specific B1)
- LCORL (ligand dependent nuclear receptor corepressor like)
- EPB41 (erythrocyte membrane protein band 4.1)
- ARFGEF2 (ARF guanine nucleotide exchange factor 2)
- HMGCS1 (3-hydroxy-3-methylglutaryl-CoA synthase 1)
- HYOU1 (hypoxia up-regulated 1)
- CCNY (cyclin Y)
- SDC4 (syndecan 4)
- EXOC4 (exocyst complex component 4)
- PLOD2 (procollagen-lysine,2-oxoglutarate 5-dioxygenase 2)
- EPB41L5 (erythrocyte membrane protein band 4.1 like 5)
- EIF4G3 (eukaryotic translation initiation factor 4 gamma 3)
- SLC7A1 (solute carrier family 7 member 1)
- SEL1L (SEL1L adaptor subunit of SYVN1 ubiquitin ligase)
- TAS2R14 (taste 2 receptor member 14)
